# 4EGI-1_NCI-H23

Organism: Homo sapiens
Source: Harmonizome dataset Tahoe Therapeutics Tahoe 100M Perturbation Atlas
Set type: drug perturbation
Association: gene-drug perturbation associations by differential expression of gene following drug perturbation
Measurement: gene expression by RNA-seq

4EGI-1 perturbation in NCI-H23 cell line (Tahoe Therapeutics)

Increased expression (100):
AKAP12 THSD4 GRAMD1B IMMP2L MCL1 KPNA4 ERRFI1 DOCK5 ITPR2 OSMR PDE4D HMGA2 IGF1R FMNL2 HIVEP2 MDGA2 EXT1 SEMA3C EIF4G3 TPM3 KCNMA1 RIMS2 EGFR EXOC4 TANC2
EEF2 AFF3 ATP11A PDE10A ITGA2 PITPNC1 HERC4 MACF1 CSGALNACT1 TM4SF1 ITGB1 GBE1 SFPQ NHS PHLDA1 HOMER1 SVIL ELL2 PRKCE PDLIM5 ANO6 ZSWIM6 EEF1A1 SLC4A7 CDK17
VPS13B TRIP12 PHLDB2 RAD51B MMP12 HSPA8 ASAP1 TRIO KCNQ5 ZFAND3 MTHFD1L DST EIF2AK2 AGAP1 YAP1 STC1 TFPI DCBLD2 ATG7 PTPN12 FNDC3B CAPRIN2 NRG1 DIAPH2 LPP
SUPT3H RICTOR ANKS1B CDCP1 FBXL17 PTPRN2 CCDC91 ACTN1 DDAH1 RABGAP1L RASAL2 SHANK2 HSP90AB1 STAT1 RPL3 TTC28 WWOX SRGAP1 SNX9 DSPP SHB DOCK1 VMP1 KRT18 ADAR

Decreased expression (100):
- GAPDH (glyceraldehyde-3-phosphate dehydrogenase)
- HSPA5 (heat shock protein family A (Hsp70) member 5)
- PTMA (prothymosin alpha)
- TMSB10 (thymosin beta 10)
- HSP90B1 (heat shock protein 90 beta family member 1)
- VIM (vimentin)
- TFPI2 (tissue factor pathway inhibitor 2)
- RPL35A (ribosomal protein L35a)
- RPS21 (ribosomal protein S21)
- RPLP1 (ribosomal protein lateral stalk subunit P1)
- KDM3A (lysine demethylase 3A)
- FTL (ferritin light chain)
- GOLGA4 (golgin A4)
- MYL12B (myosin light chain 12B)
- EIF1 (eukaryotic translation initiation factor 1)
- GNAS (GNAS complex locus)
- TOP2A (DNA topoisomerase II alpha)
- RPL26 (ribosomal protein L26)
- RPL37A (ribosomal protein L37a)
- TPI1 (triosephosphate isomerase 1)
- NUCKS1 (nuclear casein kinase and cyclin dependent kinase substrate 1)
- RPL12 (ribosomal protein L12)
- RPL37 (ribosomal protein L37)
- NAP1L1 (nucleosome assembly protein 1 like 1)
- RPS8 (ribosomal protein S8)
- RPLP0 (ribosomal protein lateral stalk subunit P0)
- KDM2A (lysine demethylase 2A)
- PFN1 (profilin 1)
- MORF4L2 (mortality factor 4 like 2)
- WSB1 (WD repeat and SOCS box containing 1)
- TAX1BP1 (Tax1 binding protein 1)
- KPNB1 (karyopherin subunit beta 1)
- RBM39 (RNA binding motif protein 39)
- ARL6IP1 (ARL6 interacting reticulophagy regulator 1)
- LMAN1 (lectin, mannose binding 1)
- BBX (BBX high mobility group box domain containing)
- H1-0 (H1.0 linker histone)
- SRP72 (signal recognition particle 72)
- SMC4 (structural maintenance of chromosomes 4)
- COPB2 (coat protein complex I subunit beta 2)
- RPS27A (ribosomal protein S27a)
- MKI67 (marker of proliferation Ki-67)
- CANX (calnexin)
- MT2A (metallothionein 2A)
- YBX1 (Y-box binding protein 1)
- RPS19 (ribosomal protein S19)
- PHIP (PHIP subunit of CUL4-Ring ligase complex)
- RPL8 (ribosomal protein L8)
- RPL36 (ribosomal protein L36)
- YWHAB (tyrosine 3-monooxygenase/tryptophan 5-monooxygenase activation protein beta)
- RPS29 (ribosomal protein S29)
- OGA (O-GlcNAcase)
- RPL32 (ribosomal protein L32)
- POLR2A (RNA polymerase II subunit A)
- CALM2 (calmodulin 2)
- RPL19 (ribosomal protein L19)
- MYL12A (myosin light chain 12A)
- ASH1L (ASH1 like histone lysine methyltransferase)
- RPS3 (ribosomal protein S3)
- EIF4A1 (eukaryotic translation initiation factor 4A1)
- RSF1 (remodeling and spacing factor 1)
- ATP5F1B (ATP synthase F1 subunit beta)
- RPL23 (ribosomal protein L23)
- RPL31 (ribosomal protein L31)
- SF3B2 (splicing factor 3b subunit 2)
- ZCCHC7 (zinc finger CCHC-type containing 7)
- RBM25 (RNA binding motif protein 25)
- TAF1D (TATA-box binding protein associated factor, RNA polymerase I subunit D)
- RPL11 (ribosomal protein L11)
- GSTP1 (glutathione S-transferase pi 1)
- ARPC2 (actin related protein 2/3 complex subunit 2)
- PPP2R5E (protein phosphatase 2 regulatory subunit B'epsilon)
- RPS27 (ribosomal protein S27)
- RPL34 (ribosomal protein L34)
- RAB1A (RAB1A, member RAS oncogene family)
- TPX2 (TPX2 microtubule nucleation factor)
- CAVIN1 (caveolae associated protein 1)
- UBE2H (ubiquitin conjugating enzyme E2 H)
- PABPC1 (poly(A) binding protein cytoplasmic 1)
- KHDRBS1 (KH RNA binding domain containing, signal transduction associated 1)
- PPFIA1 (PPFI scaffold protein A1)
- CCT4 (chaperonin containing TCP1 subunit 4)
- PGK1 (phosphoglycerate kinase 1)
- NCAPD2 (non-SMC condensin I complex subunit D2)
- CSDE1 (cold shock domain containing E1)
- RPLP2 (ribosomal protein lateral stalk subunit P2)
- SEPTIN7 (septin 7)
- HSP90AA1 (heat shock protein 90 alpha family class A member 1)
- RACK1 (receptor for activated C kinase 1)
- SMCHD1 (structural maintenance of chromosomes flexible hinge domain containing 1)
- NOP58 (NOP58 ribonucleoprotein)
- PNISR (PNN interacting serine and arginine rich protein)
- MIS18BP1 (MIS18 binding protein 1)
- LDHB (lactate dehydrogenase B)
- WDR45B (WD repeat domain 45B)
- TPT1 (tumor protein, translationally-controlled 1)
- RPS15 (ribosomal protein S15)
- DEK (DEK proto-oncogene)
- LRRC23 (leucine rich repeat containing 23)
- KMT2A (lysine methyltransferase 2A)
